Organism: Homo sapiens
Source: Enrichr library LINCS L1000 Chem Pert
Set type: genes differentially expressed after treatment with a drug or compound
Resource: https://clue.io/

Up-regulated or higher (125):
- AAGAB (alpha and gamma adaptin binding protein)
- AASS (aminoadipate-semialdehyde synthase)
- ABCA1 (ATP binding cassette subfamily A member 1)
- ACAA2 (acetyl-CoA acyltransferase 2)
- ADH5 (alcohol dehydrogenase 5 (class III), chi polypeptide)
- AGO2 (argonaute RISC catalytic component 2)
- AHNAK (AHNAK nucleoprotein)
- AHSA1 (activator of HSP90 ATPase activity 1)
- AKR1B1 (aldo-keto reductase family 1 member B)
- ALDOB (aldolase, fructose-bisphosphate B)
- AMZ2 (archaelysin family metallopeptidase 2)
- AP1M2 (adaptor related protein complex 1 subunit mu 2)
- AP2S1 (adaptor related protein complex 2 subunit sigma 1)
- ARHGEF3 (Rho guanine nucleotide exchange factor 3)
- ARID5B (AT-rich interaction domain 5B)
- ARIH1 (ariadne RBR E3 ubiquitin protein ligase 1)
- ASB4 (ankyrin repeat and SOCS box containing 4)
- ASMTL (acetylserotonin O-methyltransferase like)
- ASXL2 (ASXL transcriptional regulator 2)
- ATG9A (autophagy related 9A)
- ATP11A (ATPase phospholipid transporting 11A)
- ATXN2L (ataxin 2 like)
- AZGP1P1 (AZGP1 pseudogene 1)
- BAP1 (BRCA1 associated deubiquitinase 1)
- BBS4 (Bardet-Biedl syndrome 4)
- BGN (biglycan)
- BLVRB (biliverdin reductase B)
- BNC2 (basonuclin zinc finger protein 2)
- BSPRY (B-box and SPRY domain containing)
- C1orf35 (chromosome 1 open reading frame 35)
- C1QA (complement C1q A chain)
- CACNG5 (calcium voltage-gated channel auxiliary subunit gamma 5)
- CAPZA2 (capping actin protein of muscle Z-line subunit alpha 2)
- CCHCR1 (coiled-coil alpha-helical rod protein 1)
- CCKAR (cholecystokinin A receptor)
- CD40 (CD40 molecule)
- CD84 (CD84 molecule)
- CD86 (CD86 molecule)
- CD8A (CD8 subunit alpha)
- CDC40 (cell division cycle 40)
- CENPC (centromere protein C)
- CEP68 (centrosomal protein 68)
- CEP85 (centrosomal protein 85)
- CFH (complement factor H)
- CLN8 (CLN8 transmembrane ER and ERGIC protein)
- CLU (clusterin)
- COPZ2 (coat protein complex I subunit zeta 2)
- CRBN (cereblon)
- CREB3L1 (cAMP responsive element binding protein 3 like 1)
- CTRB2 (chymotrypsinogen B2)
- CYP51A1 (cytochrome P450 family 51 subfamily A member 1)
- DCAF6 (DDB1 and CUL4 associated factor 6)
- DCLK1 (doublecortin like kinase 1)
- DDX18 (DEAD-box helicase 18)
- DERA (deoxyribose-phosphate aldolase)
- DICER1 (dicer 1, ribonuclease III)
- DKK3 (dickkopf Wnt signaling pathway inhibitor 3)
- DMWD (DM1 locus, WD repeat containing)
- DNAI2 (dynein axonemal intermediate chain 2)
- DNASE1L1 (deoxyribonuclease 1 like 1)
- EBAG9 (estrogen receptor binding site associated antigen 9)
- EIF6 (eukaryotic translation initiation factor 6)
- EML3 (EMAP like 3)
- ENSA (endosulfine alpha)
- EPHA3 (EPH receptor A3)
- EPOR (erythropoietin receptor)
- EPS8L1 (EPS8 signaling adaptor L1)
- ERG (ETS transcription factor ERG)
- ERLIN1 (ER lipid raft associated 1)
- ESR1 (estrogen receptor 1)
- FDFT1 (farnesyl-diphosphate farnesyltransferase 1)
- GAA (alpha glucosidase)
- GINS4 (GINS complex subunit 4)
- GNL3L (G protein nucleolar 3 like)
- GTF2H2B (general transcription factor IIH subunit 2B (pseudogene))
- HEBP1 (heme binding protein 1)
- HLF (HLF transcription factor, PAR bZIP family member)
- HLTF (helicase like transcription factor)
- HOMER2 (homer scaffold protein 2)
- HOXA11 (homeobox A11)
- HRC (histidine rich calcium binding protein)
- HSP90B1 (heat shock protein 90 beta family member 1)
- HSPG2 (heparan sulfate proteoglycan 2)
- HSPH1 (heat shock protein family H (Hsp110) member 1)
- IFI44L (interferon induced protein 44 like)
- IGHM (immunoglobulin heavy constant mu)
- IL21R (interleukin 21 receptor)
- INF2 (inverted formin 2)
- ING1 (inhibitor of growth family member 1)
- INVS (inversin)
- ITGA2B (integrin subunit alpha 2b)
- ITGB3BP (integrin subunit beta 3 binding protein)
- JPT2 (Jupiter microtubule associated homolog 2)
- KBTBD2 (kelch repeat and BTB domain containing 2)
- LMBR1L (limb development membrane protein 1 like)
- LST1 (leukocyte specific transcript 1)
- LYRM1 (LYR motif containing 1)
- MELK (maternal embryonic leucine zipper kinase)
- MIA2 (MIA SH3 domain ER export factor 2)
- MOG (myelin oligodendrocyte glycoprotein)
- NREP (neuronal regeneration related protein)
- OGT (O-linked N-acetylglucosamine (GlcNAc) transferase)
- P2RY13 (purinergic receptor P2Y13)
- PAPPA2 (pappalysin 2)
- PAX8 (paired box 8)
- PHGDH (phosphoglycerate dehydrogenase)
- POLG2 (DNA polymerase gamma 2, accessory subunit)
- PTK2B (protein tyrosine kinase 2 beta)
- RAC2 (Rac family small GTPase 2)
- RBMX (RNA binding motif protein X-linked)
- RNF34 (ring finger protein 34)
- SH3BP5 (SH3 domain binding protein 5)
- SLC14A2 (solute carrier family 14 member 2)
- SMC1A (structural maintenance of chromosomes 1A)
- SORBS3 (sorbin and SH3 domain containing 3)
- STIMATE (STIM activating enhancer)
- STUM (stum, mechanosensory transduction mediator homolog)
- SYNGR3 (synaptogyrin 3)
- SZRD1 (SUZ RNA binding domain containing 1)
- TADA3 (transcriptional adaptor 3)
- TCERG1 (transcription elongation regulator 1)
- TMEM59L (transmembrane protein 59 like)
- TSPAN3 (tetraspanin 3)
- XYLB (xylulokinase)
- ZNF586 (zinc finger protein 586)

Down-regulated or lower (56):
- AGPAT1 (1-acylglycerol-3-phosphate O-acyltransferase 1)
- ALDH9A1 (aldehyde dehydrogenase 9 family member A1)
- ALDOA (aldolase, fructose-bisphosphate A)
- ANK1 (ankyrin 1)
- ANK2 (ankyrin 2)
- ARHGDIB (Rho GDP dissociation inhibitor beta)
- ASS1 (argininosuccinate synthase 1)
- AURKA (aurora kinase A)
- B2M (beta-2-microglobulin)
- BAD (BCL2 associated agonist of cell death)
- BBLN (bublin coiled coil protein)
- CA4 (carbonic anhydrase 4)
- CACNA1I (calcium voltage-gated channel subunit alpha1 I)
- CACNA1S (calcium voltage-gated channel subunit alpha1 S)
- CARD10 (caspase recruitment domain family member 10)
- CDC42BPA (CDC42 binding protein kinase alpha)
- CHIC2 (cysteine rich hydrophobic domain 2)
- CHRD (chordin)
- CLEC1B (C-type lectin domain family 1 member B)
- CYP2A7P1 (cytochrome P450 family 2 subfamily A member 7 pseudogene 1)
- DAXX (death domain associated protein)
- DDX3X (DEAD-box helicase 3 X-linked)
- DUSP3 (dual specificity phosphatase 3)
- EYA2 (EYA transcriptional coactivator and phosphatase 2)
- FMO2 (flavin containing dimethylaniline monoxygenase 2)
- FOXG1 (forkhead box G1)
- FZD9 (frizzled class receptor 9)
- GFPT1 (glutamine--fructose-6-phosphate transaminase 1)
- GPRASP3 (G protein-coupled receptor associated sorting protein family member 3)
- HDAC6 (histone deacetylase 6)
- HIP1R (huntingtin interacting protein 1 related)
- HROB (homologous recombination factor with OB-fold)
- L1CAM (L1 cell adhesion molecule)
- LRP3 (LDL receptor related protein 3)
- LSR (lipolysis stimulated lipoprotein receptor)
- MAPKAPK2 (MAPK activated protein kinase 2)
- NOS3 (nitric oxide synthase 3)
- NPRL2 (NPR2 like, GATOR1 complex subunit)
- NRIP3 (nuclear receptor interacting protein 3)
- NUMA1 (nuclear mitotic apparatus protein 1)
- NUS1P3 (NUS1 pseudogene 3)
- PLCB3 (phospholipase C beta 3)
- PSMD10 (proteasome 26S subunit, non-ATPase 10)
- PSME2 (proteasome activator subunit 2)
- RECK (reversion inducing cysteine rich protein with kazal motifs)
- SKIC2 (SKI2 subunit of superkiller complex)
- TMEM8B (transmembrane protein 8B)
- ZNF787 (zinc finger protein 787)
- ZNF79 (zinc finger protein 79)
- ZNHIT3 (zinc finger HIT-type containing 3)
- ZNHIT6 (zinc finger HIT-type containing 6)
- ZRSR2 (zinc finger CCCH-type, RNA binding motif and serine/arginine rich 2)
- ZSCAN12 (zinc finger and SCAN domain containing 12)
- ZSCAN16 (zinc finger and SCAN domain containing 16)
- ZYX (zyxin)
- ZZEF1 (zinc finger ZZ-type and EF-hand domain containing 1)

Set: CPC008 HT29 6H-ncgc00182371-01-10.0
